# CRCGN009_HEPG2_24H:E22

Organism: Homo sapiens
Source: Harmonizome dataset Carcinogenome Chemical Perturbation Carcinogenicity Signatures
Set type: small molecule perturbation
Association: gene-small molecule perturbation associations by differential expression of gene following small molecule perturbation
Measurement: gene expression by L1000 assay

michler's ketone 4.95 um perturbation at 24 h in HEPG2 (Carcinogenome)

Increased expression (70):
- E2F2 (E2F transcription factor 2)
- AMDHD2 (amidohydrolase domain containing 2)
- LCN2 (lipocalin 2)
- NOTCH1 (notch receptor 1)
- H2BC12 (H2B clustered histone 12)
- IKBKE (inhibitor of nuclear factor kappa B kinase subunit epsilon)
- DYRK3 (dual specificity tyrosine phosphorylation regulated kinase 3)
- ATP11B (ATPase phospholipid transporting 11B (putative))
- RPP38 (ribonuclease P/MRP subunit p38)
- MCOLN1 (mucolipin TRP cation channel 1)
- ZW10 (zw10 kinetochore protein)
- CEBPD (CCAAT enhancer binding protein delta)
- GARRE1 (granule associated Rac and RHOG effector 1)
- UBQLN2 (ubiquilin 2)
- RFNG (RFNG O-fucosylpeptide 3-beta-N-acetylglucosaminyltransferase)
- BUB1B (BUB1 mitotic checkpoint serine/threonine kinase B)
- HERC6 (HECT and RLD domain containing E3 ubiquitin protein ligase family member 6)
- CHMP6 (charged multivesicular body protein 6)
- GDPD5 (glycerophosphodiester phosphodiesterase domain containing 5)
- DIPK1A (divergent protein kinase domain 1A)
- NVL (nuclear VCP like)
- EDN1 (endothelin 1)
- SOCS2 (suppressor of cytokine signaling 2)
- GADD45A (growth arrest and DNA damage inducible alpha)
- RPS6KA1 (ribosomal protein S6 kinase A1)
- CDPF1 (cysteine rich DPF motif domain containing 1)
- MEST (mesoderm specific transcript)
- MKNK1 (MAPK interacting serine/threonine kinase 1)
- UBE2L6 (ubiquitin conjugating enzyme E2 L6)
- CPSF4 (cleavage and polyadenylation specific factor 4)
- CCL2 (C-C motif chemokine ligand 2)
- TGFBR2 (transforming growth factor beta receptor 2)
- DNAJB2 (DnaJ heat shock protein family (Hsp40) member B2)
- H2BC21 (H2B clustered histone 21)
- NUDT9 (nudix hydrolase 9)
- TIMP2 (TIMP metallopeptidase inhibitor 2)
- PLSCR3 (phospholipid scramblase 3)
- PSMD2 (proteasome 26S subunit ubiquitin receptor, non-ATPase 2)
- CYCS (cytochrome c, somatic)
- TPD52L2 (TPD52 like 2)
- SNX7 (sorting nexin 7)
- PLS1 (plastin 1)
- MINDY1 (MINDY lysine 48 deubiquitinase 1)
- EBNA1BP2 (EBNA1 binding protein 2)
- RENBP (renin binding protein)
- CACNA2D1 (calcium voltage-gated channel auxiliary subunit alpha2delta 1)
- DNAJB4 (DnaJ heat shock protein family (Hsp40) member B4)
- REG1A (regenerating family member 1 alpha)
- TBXA2R (thromboxane A2 receptor)
- STAB1 (stabilin 1)
- CTSD (cathepsin D)
- MAP7 (microtubule associated protein 7)
- ARID5B (AT-rich interaction domain 5B)
- GNAI1 (G protein subunit alpha i1)
- ARL2BP (ARF like GTPase 2 binding protein)
- TERF2IP (TERF2 interacting protein)
- MVP (major vault protein)
- INPP1 (inositol polyphosphate-1-phosphatase)
- H1-2 (H1.2 linker histone, cluster member)
- BPHL (biphenyl hydrolase like)
- PSRC1 (proline and serine rich coiled-coil 1)
- CBR3 (carbonyl reductase 3)
- SLC4A1AP (solute carrier family 4 member 1 adaptor protein)
- H2BC11 (H2B clustered histone 11)
- DEF8 (differentially expressed in FDCP 8 homolog)
- PCBD1 (pterin-4 alpha-carbinolamine dehydratase 1)
- SLC35F6 (solute carrier family 35 member F6)
- GABRB2 (gamma-aminobutyric acid type A receptor subunit beta2)
- PTK2 (protein tyrosine kinase 2)
- IL1RAPL2 (interleukin 1 receptor accessory protein like 2)

Decreased expression (69):
- TOP2A (DNA topoisomerase II alpha)
- DNAJA3 (DnaJ heat shock protein family (Hsp40) member A3)
- MELK (maternal embryonic leucine zipper kinase)
- PLEKHJ1 (pleckstrin homology domain containing J1)
- CDK1 (cyclin dependent kinase 1)
- UBE2C (ubiquitin conjugating enzyme E2 C)
- HMGA2 (high mobility group AT-hook 2)
- CNDP2 (carnosine dipeptidase 2)
- TLCD3A (TLC domain containing 3A)
- PGM1 (phosphoglucomutase 1)
- HSD17B11 (hydroxysteroid 17-beta dehydrogenase 11)
- AURKB (aurora kinase B)
- HEATR1 (HEAT repeat containing 1)
- IARS2 (isoleucyl-tRNA synthetase 2, mitochondrial)
- PCNA (proliferating cell nuclear antigen)
- EGF (epidermal growth factor)
- SLC5A6 (solute carrier family 5 member 6)
- UBE3C (ubiquitin protein ligase E3C)
- ACAA1 (acetyl-CoA acyltransferase 1)
- CCNB2 (cyclin B2)
- RALA (RAS like proto-oncogene A)
- DHRS7 (dehydrogenase/reductase 7)
- P4HA2 (prolyl 4-hydroxylase subunit alpha 2)
- AKR7A2 (aldo-keto reductase family 7 member A2)
- TLR4 (toll like receptor 4)
- OXA1L (OXA1L mitochondrial inner membrane insertase)
- ITFG1 (integrin alpha FG-GAP repeat containing 1)
- ALDOC (aldolase, fructose-bisphosphate C)
- EIF4EBP1 (eukaryotic translation initiation factor 4E binding protein 1)
- UBE2A (ubiquitin conjugating enzyme E2 A)
- CASP7 (caspase 7)
- FGFR4 (fibroblast growth factor receptor 4)
- SUV39H1 (SUV39H1 histone lysine methyltransferase)
- TCTN1 (tectonic family member 1)
- PCK2 (phosphoenolpyruvate carboxykinase 2, mitochondrial)
- SLC2A6 (solute carrier family 2 member 6)
- PSMG1 (proteasome assembly chaperone 1)
- TMED10 (transmembrane p24 trafficking protein 10)
- FIS1 (fission, mitochondrial 1)
- BNIP3 (BCL2 interacting protein 3)
- NFKBIA (NFKB inhibitor alpha)
- HYOU1 (hypoxia up-regulated 1)
- RBM14-RBM4 (RBM14-RBM4 readthrough)
- TCERG1 (transcription elongation regulator 1)
- HACD3 (3-hydroxyacyl-CoA dehydratase 3)
- SRP54 (signal recognition particle 54)
- SYNE2 (spectrin repeat containing nuclear envelope protein 2)
- RBM47 (RNA binding motif protein 47)
- CDC45 (cell division cycle 45)
- TBC1D10C (TBC1 domain family member 10C)
- GALE (UDP-galactose-4-epimerase)
- NISCH (nischarin)
- GNAS (GNAS complex locus)
- LOC124907782 (dual specificity protein phosphatase 22)
- KIF18B (kinesin family member 18B)
- CDK4 (cyclin dependent kinase 4)
- NCOA4 (nuclear receptor coactivator 4)
- USP6NL (USP6 N-terminal like)
- HMGCS1 (3-hydroxy-3-methylglutaryl-CoA synthase 1)
- FBXL12 (F-box and leucine rich repeat protein 12)
- MAN2A1 (mannosidase alpha class 2A member 1)
- B4GAT1 (beta-1,4-glucuronyltransferase 1)
- G3BP1 (G3BP stress granule assembly factor 1)
- MYLK (myosin light chain kinase)
- RACGAP1 (Rac GTPase activating protein 1)
- SETD3 (SET domain containing 3, actin N3(tau)-histidine methyltransferase)
- MYC (MYC proto-oncogene, bHLH transcription factor)
- PSMD10 (proteasome 26S subunit, non-ATPase 10)
- NNT (nicotinamide nucleotide transhydrogenase)
